Organism: Homo sapiens
Source: Enrichr library LINCS L1000 Chem Pert
Set type: genes differentially expressed after treatment with a drug or compound
Resource: https://clue.io/

Up-regulated or higher (29):
- ALDH9A1 (aldehyde dehydrogenase 9 family member A1)
- SPINK2 (serine peptidase inhibitor Kazal type 2)
- PLSCR4 (phospholipid scramblase 4)
- CD86 (CD86 molecule)
- ICOS (inducible T cell costimulator)
- GMFB (glia maturation factor beta)
- AHR (aryl hydrocarbon receptor)
- EDA2R (ectodysplasin A2 receptor)
- SLC3A2 (solute carrier family 3 member 2)
- CLEC1B (C-type lectin domain family 1 member B)
- USP14 (ubiquitin specific peptidase 14)
- RGS5 (regulator of G protein signaling 5)
- TFEB (transcription factor EB)
- RFPL2 (ret finger protein like 2)
- ALDOA (aldolase, fructose-bisphosphate A)
- SPPL2B (signal peptide peptidase like 2B)
- AHNAK (AHNAK nucleoprotein)
- PLSCR2 (phospholipid scramblase 2)
- ABI2 (abl interactor 2)
- SLC29A1 (solute carrier family 29 member 1 (Augustine blood group))
- IFT122 (intraflagellar transport 122)
- SSTR3 (somatostatin receptor 3)
- CREB3L1 (cAMP responsive element binding protein 3 like 1)
- RPL18 (ribosomal protein L18)
- SOD2 (superoxide dismutase 2)
- MAPRE3 (microtubule associated protein RP/EB family member 3)
- BNC2 (basonuclin zinc finger protein 2)
- APC2 (APC regulator of Wnt signaling pathway 2)
- PLXNA1 (plexin A1)

Down-regulated or lower (30):
AAK1, ABHD5, ANKRD36BP2, AOAH, APEH, ARIH1, ATG12, ATN1, BABAM2, CEACAM1, DLEC1, DMWD, DNTTIP2, EIF4B, EPOR, ERG, FAM234B, FBXO5, GAR1, GK2, HDC, LDLRAP1, LOX, PAX8, PCLAF,
PRY, SLC14A2, STX1A, TCL6, XPNPEP2

Gene set: CPC017 MCF7 6H-bmy 14802 hydrochloride-10.0
